CPC004 PC3 24H-BRD-K87343924 (wortmannin)-10.0
Homo sapiens, Enrichr library LINCS L1000 Chem Pert

Set type: genes differentially expressed after treatment with a drug or compound
Resource: https://clue.io/

Up-regulated or higher (30):
DCAF11, BTF3P11, FUBP1, CA4, EN1, NPBWR2, FERMT2, DTNA, KAZALD1, KCNK5, IL16, ACO2, ARHGAP35, HDAC6, RETREG2, IMPG1, GUF1, TM9SF1, ADRA1A, HAVCR1, GSTT4, ASMT, MISP, ST3GAL6, BAZ2A,
MIS18A, ITSN1, AOX1, HLA-DRA, PMP22

Down-regulated or lower (65):
- GRK3 (G protein-coupled receptor kinase 3)
- ATP6V1D (ATPase H+ transporting V1 subunit D)
- PTPRC (protein tyrosine phosphatase receptor type C)
- WASF3 (WASP family member 3)
- FGF18 (fibroblast growth factor 18)
- DKC1 (dyskerin pseudouridine synthase 1)
- C2CD2 (C2 calcium dependent domain containing 2)
- HROB (homologous recombination factor with OB-fold)
- FRAT1 (FRAT regulator of Wnt signaling pathway 1)
- GPATCH3 (G-patch domain containing 3)
- FUBP1 (far upstream element binding protein 1)
- GPLD1 (glycosylphosphatidylinositol specific phospholipase D1)
- FERMT2 (FERM domain containing kindlin 2)
- H2AZ2 (H2A.Z variant histone 2)
- DLX4 (distal-less homeobox 4)
- RPN1 (ribophorin I)
- BAD (BCL2 associated agonist of cell death)
- APAF1 (apoptotic peptidase activating factor 1)
- H2BC5 (H2B clustered histone 5)
- SATB1 (SATB homeobox 1)
- MYL9 (myosin light chain 9)
- ADCY1 (adenylate cyclase 1)
- ANKRD36BP2 (ankyrin repeat domain 36B pseudogene 2)
- GTPBP4 (GTP binding protein 4)
- CYP51A1 (cytochrome P450 family 51 subfamily A member 1)
- SINHCAF (SIN3-HDAC complex associated factor)
- FRAT2 (FRAT regulator of Wnt signaling pathway 2)
- AIMP2 (aminoacyl tRNA synthetase complex interacting multifunctional protein 2)
- ARHGEF40 (Rho guanine nucleotide exchange factor 40)
- AMH (anti-Mullerian hormone)
- DEGS1 (delta 4-desaturase, sphingolipid 1)
- RNMT (RNA guanine-7 methyltransferase)
- COA1 (cytochrome c oxidase assembly factor 1)
- COL4A3 (collagen type IV alpha 3 chain)
- CNIH1 (cornichon family member 1)
- STAT5B (signal transducer and activator of transcription 5B)
- TFDP1 (transcription factor Dp-1)
- GABRG2 (gamma-aminobutyric acid type A receptor subunit gamma2)
- CYP2C9 (cytochrome P450 family 2 subfamily C member 9)
- HADHB (hydroxyacyl-CoA dehydrogenase trifunctional multienzyme complex subunit beta)
- PSME2 (proteasome activator subunit 2)
- ARHGDIB (Rho GDP dissociation inhibitor beta)
- TERF2IP (TERF2 interacting protein)
- EPOR (erythropoietin receptor)
- BTD (biotinidase)
- PRKCD (protein kinase C delta)
- CDKL5 (cyclin dependent kinase like 5)
- GFI1B (growth factor independent 1B transcriptional repressor)
- CILP (cartilage intermediate layer protein)
- GNAS (GNAS complex locus)
- PRKACA (protein kinase cAMP-activated catalytic subunit alpha)
- CD47 (CD47 molecule)
- CADM4 (cell adhesion molecule 4)
- GMIP (GEM interacting protein)
- CDC16 (cell division cycle 16)
- ZC2HC1C (zinc finger C2HC-type containing 1C)
- DNAJC1 (DnaJ heat shock protein family (Hsp40) member C1)
- OXCT1 (3-oxoacid CoA-transferase 1)
- ARF1 (ARF GTPase 1)
- ASB1 (ankyrin repeat and SOCS box containing 1)
- ANXA5 (annexin A5)
- DLK2 (delta like non-canonical Notch ligand 2)
- LSR (lipolysis stimulated lipoprotein receptor)
- CD86 (CD86 molecule)
- CDK10 (cyclin dependent kinase 10)
